Organism: Homo sapiens
Source: Harmonizome dataset LINCS L1000 CMAP Signatures of Differentially Expressed Genes for Small Molecules
Set type: small molecule perturbation
Association: gene-small molecule associations by differential expression of gene following small molecule perturbation
Measurement: gene expression by L1000 assay

Increased expression (76):
1060P11.3, ADGRG2, AGR2, AHNAK, ALCAM, ALDH7A1, ANKRD36B, ANXA4, BEX3, C1S, C2CD5, C3, CAV1, CD44, CD93, CHRDL1, COL4A2, DUSP4, EGFR, EPHB2, ERGIC3, F2R, FCGBP, FLRT2, GALC,
GALNT11, GALNT12, GNAQ, GPRC5B, GPX1, GUSB, HEBP1, IGFBP7, IRS2, ITGA3, LTA4H, MARCKSL1, MDK, MSLN, MTMR11, MXRA7, MYOF, MYRF, MZT2A, NFIB, NMU, NPEPL1, PECAM1, PLAT, PLSCR4,
PODXL, RBKS, RBM47, RBP1, SERPINB6, SERPINB9, SOD2, SOX4, SPARC, SRPX, SULT1A1, TCEA2, TFF1, TFPI2, TIMP1, TM4SF1, TNNT1, TRAPPC6A, TST, UGDH, VAT1, VCAN, VEGFC, VWF, WT1,
ZFPM2

Decreased expression (63):
- ABCC5 (ATP binding cassette subfamily C member 5)
- ACP5 (acid phosphatase 5, tartrate resistant)
- AQP3 (aquaporin 3 (Gill blood group))
- ARG2 (arginase 2)
- ASNS (asparagine synthetase (glutamine-hydrolyzing))
- ATAD2 (ATPase family AAA domain containing 2)
- AURKA (aurora kinase A)
- CALML3 (calmodulin like 3)
- CCL18 (C-C motif chemokine ligand 18)
- CD74 (CD74 molecule)
- CEACAM1 (CEA cell adhesion molecule 1)
- CEBPG (CCAAT enhancer binding protein gamma)
- CHORDC1 (cysteine and histidine rich domain containing 1)
- COBLL1 (cordon-bleu WH2 repeat protein like 1)
- CSTA (cystatin A)
- CTH (cystathionine gamma-lyase)
- CTSZ (cathepsin Z)
- DDIT3 (DNA damage inducible transcript 3)
- DHRS2 (dehydrogenase/reductase 2)
- DKK1 (dickkopf Wnt signaling pathway inhibitor 1)
- ENPP2 (ectonucleotide pyrophosphatase/phosphodiesterase 2)
- FBP1 (fructose-bisphosphatase 1)
- FKBP14 (FKBP prolyl isomerase 14)
- GARS1 (glycyl-tRNA synthetase 1)
- GCH1 (GTP cyclohydrolase 1)
- GOT1 (glutamic-oxaloacetic transaminase 1)
- GPM6B (glycoprotein M6B)
- HOXC10 (homeobox C10)
- IARS1 (isoleucyl-tRNA synthetase 1)
- ID1 (inhibitor of DNA binding 1)
- IL1RN (interleukin 1 receptor antagonist)
- IRX5 (iroquois homeobox 5)
- KRT13 (keratin 13)
- KRT5 (keratin 5)
- LEF1 (lymphoid enhancer binding factor 1)
- LMO4 (LIM domain only 4)
- LTF (lactotransferrin)
- MAL (mal, T cell differentiation protein (MAL blood group))
- MAPK13 (mitogen-activated protein kinase 13)
- MARS1 (methionyl-tRNA synthetase 1)
- MMP12 (matrix metallopeptidase 12)
- NGRN (neugrin, neurite outgrowth associated)
- PCK2 (phosphoenolpyruvate carboxykinase 2, mitochondrial)
- PHGDH (phosphoglycerate dehydrogenase)
- PSAT1 (phosphoserine aminotransferase 1)
- RCAN1 (regulator of calcineurin 1)
- S100A2 (S100 calcium binding protein A2)
- S100P (S100 calcium binding protein P)
- SCD (stearoyl-CoA desaturase)
- SFN (stratifin)
- SLC3A2 (solute carrier family 3 member 2)
- SPINK5 (serine peptidase inhibitor Kazal type 5)
- SPRR1A (small proline rich protein 1A)
- STC2 (stanniocalcin 2)
- STK26 (serine/threonine kinase 26)
- SYNE3 (spectrin repeat containing nuclear envelope family member 3)
- TCL1A (TCL1 family AKT coactivator A)
- TFRC (transferrin receptor)
- TNC (tenascin C)
- TRIB3 (tribbles pseudokinase 3)
- TRIM2 (tripartite motif containing 2)
- VLDLR (very low density lipoprotein receptor)
- WIF1 (Wnt inhibitory factor 1)

Gene set: BRD-K81528515_nilotinib_A549_24_h_3.33_um
